RMC-6236_NCI-H2347
Homo sapiens, Harmonizome dataset Tahoe Therapeutics Tahoe 100M Perturbation Atlas

RMC-6236 perturbation in NCI-H2347 cell line (Tahoe Therapeutics)

Set type: drug perturbation
Association: gene-drug perturbation associations by differential expression of gene following drug perturbation
Measurement: gene expression by RNA-seq

Increased expression (100):
HSP90AA1, FTH1, HSP90AB1, PABPC1, EEF2, NPM1, POTEF, RACK1, RPS3, ALCAM, FTL, ZFP36L1, PCBP2, ARRDC3, APLP2, HNRNPA1, RPS19, ENO1, BHLHE40, CTSB, HSP90B1, ZSWIM6, VEGFA, RPS12, RPL12,
RPS8, MSN, RPS17, TXNIP, BRD2, DSPP, EIF4G2, MYH9, NR3C1, LOC102724023, YBX1, RPL23, EIF1, PRRC2C, SGMS2, KRT7, HNRNPDL, LDHA, RPS2, SFTPA2, STAT1, HIVEP2, ADAR, HSPA8, RPLP2,
IFI27, RPL37A, RPS27, EEF1A1, RPS14, PPP1R15A, DNAJC5, HSPD1, RPL7, TMBIM6, SRRM2, MYL6, RPL8, NAV2, ATF4, SON, IFITM1, TPM3, ISG15, RPL32, NFKBIA, EEF1G, MX1, FHIT, SET,
CENPF, MBNL1, RPS23, RPLP1, HERC5, GPX4, GOLGA4, RPS6, TMSB10, RPL11, RPL3, KTN1, CALR, DSTN, RPL35A, FAM13A, RPL19, HDGF, TMSB4X, MAP1B, RPL5, MYOF, HNRNPC, RPL9, RPL37

Decreased expression (100):
ERO1A, ACTG1, NPEPPS, GAPDH, GRB10, CD2AP, TPT1, LMO7, FNDC3B, KDM5B, MBOAT2, MARCHF6, WSB1, BZW1, UBE2H, CCND1, ITGA2, TSC22D2, OGA, ITCH, TMEM263, GNAS, KDM3A, CAVIN1, RAB1A,
OSBPL3, LAMB3, PTPN12, BASP1, ZFAND3, GNB1, SEC31A, FUT8, TM4SF1, SLMAP, SMURF1, TANC2, ARID4B, FBXO34, F3, STRN3, TPM4, MICAL3, TMEM123, MSI2, KPNB1, LPP, AP3B1, COPB2, RCOR1,
SEMA4B, BLZF1, SMURF2, ANXA2, MYO6, ABCA1, CNOT2, PTK2, LAMC2, S100A10, ASPH, UBA6, B4GALT5, FBXO11, CDC73, NDFIP1, DYRK1A, HIF1A, USP3, TP53BP2, FAM3C, MACF1, SPAG9, KMT2C, BAIAP2L1,
ERBIN, PJA2, ZFAND6, PLAUR, PAN3, ARHGAP29, MXD1, ARF1, RAI14, PFKFB4, MAP3K13, PRRC1, CDCP1, NDRG1, SCD, RTN4, AFF4, F11R, CAPZA1, BIRC6, IQGAP1, SLC25A36, PGK1, WASF2, MDM2
